Progesterone-164 mg/kg in Corn Oil-Rat-Liver-5d
Rattus norvegicus, Enrichr library DrugMatrix

Set type: genes differentially expressed in rat or human cells and tissues after a compound
Resource: https://ntp.niehs.nih.gov/drugmatrix/

Up-regulated or higher (312):
Aadat, Aasdhppt, Abcc2, Acat1, Acly, Acsl4, Actr10, Adh4, Adi1, Adtrp, Agl, Agxt2, Aifm1, Akap4, Akr1c14, Akr1d1, Akr7a3, Alad, Alb, Amfr, Ammecr1l, Ankrd13c, Aox1, Apcs, Apoa1,
Apoa2, Apoa5, Arf4, Arf5, Asgr1, Atp5f1a, Atp5f1c, Atp5mf, Atp5pb, Atp5po, Avpr1a, Bcap31, Bcas2, Bkgd, Bri3, Btf3, Bzw1, C8b, Cand1, Canx, Ccnt2, Cdc42, Cdh17, Cebpa, Cept1,
CES5, Cfi, Chka, Churc1, Cideb, Clpx, Cltc, Copb2, Cops6, Cops9, Cox7b, Cp, Crem, Crot, Csde1, Cth, Ctsc, Cyb5a, Cycs, Cyp2a2, Cyp2c11, Cyp2c22, Cyp2c6, Cyp3a18, Cyp3a23-3a1,
Cyp4f6, Cyp51, Dcxr, Ddc, Ddx6, Decr1, Depp1, Dpyd, Dstn, Dusp11, Dusp7, Dynll1, Dynll2, Ebpl, Eci3, Ei24, Eif2s2, Enpep, Enpp3, Entrep1, Ephx1, F10, Fabp1, Fahd2a, Fam162a,
Fmo5, Fth1, Gadd45gip1, Gars1, Gc, Gck, Gckr, Gclm, Gdi2, Gfm1, Glyatl2, Gne, Gnpnat1, Grpel1, Gsr, Gsta2, Gstm1, Gsta3, Gtf2h5, Hacd2, Hadh, Havcr1, Hectd1, Herpud1, HIAT1, Hibadh,
Hnrnpf, Hnrnpk, Hoga1, Hprt1, HSD3B, Hspe1, Icam1, Il1rap, Il6st, Immt, Insig2, Isca2, Lamp1, Lamtor2, Ldhal1, LOC120101643, LOC120102456, LOC685548, Lsr, Luc7l2, Lyplal1, Magt1, Mal2, Manf, Mat1a,
Mbl1, Mif, Mrpl15, Mrpl18, Mrpl27, Mrpl41, Mrpl43, Mrpl53, Mrps16, Mrps35, Mrps7, Mtch2, Mxd4, Myd88, Ndufb11, Ndufb5, Ndufb7, Ndufs2, Ndufv2, Nlrp6, Nme2, Nnt, Nop58, Npm1, Nptxr,
Nqo1, Nr1h4, Nr3c1, Nrep, Nsdhl, Ntmt1, Nudt4, Orm1, Otc, P4hb, Pacc1, Paics, Park7, Pawr, Pcbp1, Pdia3, Pdia4, Pdlim1, Pecr, Pfdn5, Pgam1, Pgk1, Pgrmc1, Plaat3, Pls3,
Pon1, Pon2, Ppp1r3c, Ppp3cb, Prdx4, Proc, Psma1, Psma4, Psma6, Psmb2, Psmb7, Psmc1, Psmd3, Psmd4, Psmd6, Psme2, Pxmp2, Rab5if, Raly, Ran, Rapgef4, Rassf4, Rbm25l1, Rbm39, Rcbtb2,
Rcl1, Reep6, Reps1, Rexo4, Rfk, RGD1309362, RGD1561181, RGD1563521, RGD1564906, Rida, Rnase4, Rnaset2, Rnf128, Rpl18, Rpl23, Rpp14, Rps17, Rps19, Rps20, Rps5, Rps8, Rpsa, Scp2, Sdf4, Sdhd,
Sec11a, Sec11c, Secisbp2l, Selenof, Selenoi, Selenop, Sephs2, Serpina3c, Serpina3m, Shfl, Sigmar1, Slc40a1, Slc6a13, Slc7a7, Slco1a1, Smim14, Snrpel1, Snx3, Socs2, Sod1, Sod2, Sorbs2, Spp2, Srsf11, Ssx2ip,
Stap2, Suclg1, Sult1a1, SULT1C1, Sult1c2a, Sult1e1, Sult2a1, Timm10, Timm13, Timm23, Tm4sf4, Tmed2, Tmem135, Tmem183a, Tmem205, Tob2, Tram1, Tsku, Txn1, Ubqln1, Ugdh, UGT1A6, Ugt2b15, Upb1, Uqcrc2,
Uqcrh, Vdac3, Vmp1, Vtn, Wsb2, Xirp1, Xylb, Ybx3, Yipf5, Zfp189, Zfp354a

Down-regulated or lower (288):
Slc25a10 Tcp1 Smco4 Fbxw5 Sars1 Pts Glul Stat3 Nedd8 Abcc6 Rai14 Msrb1 Furin Sf3b3 Rpl32 Zfp36l1 Cavin3 Plpp3 Ap2m1 Kat2b Kynu Cyp1a2 Vkorc1 Wbp1l Ftcd
Msmo1 Vdac2 Smad5 S100a4 Acadl Tat Mgst1 Rab17 Tfrc Pmvk Palmd Minpp1 Rps15 Glod5 Lamtor1 Dnase1l3 Tmed7 Tst C4bpa Abi1 Katnbl1 Rps3a Acox2 Adora3 Trnt1
Tubb4b Tmed9 F5 Hacl1 Cdo1 Rpl10 Gdf15 Slc22a18 Dgat2 Zfp36 Faap24 Ehhadh Gadd45a Rpl39 Dhrs1 Mtarc2 Fabp7 Tnfaip1 Coa5 Plg Tmem176a Cldn3 Arap1 Srd5a1 Aldh3a2
RT1-Da Itih4 Apoe Stmp1 Ahcy Anapc2 Cib2 Acaa1b Ppp2r5e Wfdc2 RGD1565157 Rps6 Xpo7 Pxmp4 Pccb Gnmt Lmbrd1 Kdelr1 Phlda3 Atf3 Atp6v0b Hspa8 Ier2 Pah Kdm5b
Popdc2 Slc19a2 Urah Cd74 C18h18orf32 Pttg1ip Rack1 Echdc2 Stat2 Ldha Sptbn1 Btg2 Atp6ap2 Asic3 Cisd1 Sc5d C1qa Comt Echdc1 Emc3 Foxa3 Dio1 Degs1 Slc22a1 Lrp1
Csrp1 Kcna2 Hadhb Ccl6 Cxcl12 Atp5mc3 Psenen Ctdsp1 Rpl6 Acadvl Mag Slco2b1 Hpn Mtarc1 Lrp6 Asgr2 Rbp1 Azgp1 Nherf1 Cops4 Dapk1 Sar1b Dynlt3 Sdhb G6pc1
Rpl35a Sparc Mst1 Slc38a3 Ndufb8 Hsd17b2 Apoc1 Tmem223 Serping1 Abcb11 Papss2 G0s2 Eef1b2 Aspg Tmbim6 Dusp2 Stt3b Tmem97 Sult1b1 Gbe1 Tyrobp C4bpb Dhrs11 Sumo3 Rab8b
Acaa2 Itih3 Pgap6 Mgat4b Wdr83os Serpina11 Chst10 Hmga2 Serpini2 Slc22a7 Alas2 Plk2 Cpb2 Zfp598 Gusb Mrps5 Hspa5 Mvd Fcna Nlgn2 Psmb3 Itm2c Vps51 Csad LOC100125365
Cmbl Rarres2 Phb2 Grhpr Tsc22d1 Npc2 Scarb1 Prg2 Akr1a1 Ghdc Samm50 Pemt Cyp7a1 Cox5a Jade1 Esd Cuta Pck1 Cisd3 Rnf10 Cyp2e1 Stk10 Fgb Glod4 Cyp17a1
Atp5mc2 Pklr Myh9 Prodh2 Sert1 Dus1l Tfam Hrg Cxcl1 Ca3 Sypl1 Eef2 Gstt3 Slc66a2 Eif3h Rbis Pmpca Serp1 Rpl12 Bnip3l Guk1 Mpp1 Atp5f1d Slc38a2 Ethe1
Col18a1 Atp1b1 Cd63 Hp Acox1 Plac8 Tln2 Baat Adh1c Tmem14c Uox Slpi S100a9 Ndufa3 Tmcc2 Slc25a25 Serpina3n Hspg2 Fads2 Sf3b2 Stac3 Prph Rrp7a Ang Anxa1
Gamt C3 Retsat Fbp1 A2m Tpt1 Ibsp Cdc50a Rps11 Naxe Itpa Fam98a Psmd5
